Gene list: Fluvoxamine (maleate)_A498
Species: Homo sapiens
Database: Harmonizome dataset Tahoe Therapeutics Tahoe 100M Perturbation Atlas
Description: Fluvoxamine (maleate) perturbation in A498 cell line (Tahoe Therapeutics)
Set type: drug perturbation
Association: gene-drug perturbation associations by differential expression of gene following drug perturbation
Measurement: gene expression by RNA-seq

Increased expression (100):
- FTH1 (ferritin heavy chain 1)
- HIVEP2 (HIVEP zinc finger 2)
- MYH9 (myosin heavy chain 9)
- CSF1 (colony stimulating factor 1)
- NAV2 (neuron navigator 2)
- KCNMA1 (potassium calcium-activated channel subfamily M alpha 1)
- B2M (beta-2-microglobulin)
- SFTPA2 (surfactant protein A2)
- INTS6 (integrator complex subunit 6)
- IFI44L (interferon induced protein 44 like)
- CTBP2 (C-terminal binding protein 2)
- PDLIM5 (PDZ and LIM domain 5)
- MSN (moesin)
- ZSWIM6 (zinc finger SWIM-type containing 6)
- KYNU (kynureninase)
- NFE2L1 (NFE2 like bZIP transcription factor 1)
- VEGFA (vascular endothelial growth factor A)
- PAX8 (paired box 8)
- NDRG1 (N-myc downstream regulated 1)
- SPARC (secreted protein acidic and cysteine rich)
- TPM3 (tropomyosin 3)
- RNF213 (ring finger protein 213)
- PLOD2 (procollagen-lysine,2-oxoglutarate 5-dioxygenase 2)
- HSP90AB1 (heat shock protein 90 alpha family class B member 1)
- IGFN1 (immunoglobulin like and fibronectin type III domain containing 1)
- SPTBN1 (spectrin beta, non-erythrocytic 1)
- IMMP2L (inner mitochondrial membrane peptidase subunit 2)
- ARIH1 (ariadne RBR E3 ubiquitin protein ligase 1)
- HERC4 (HECT and RLD domain containing E3 ubiquitin protein ligase 4)
- PCBP2 (poly(rC) binding protein 2)
- HDAC9 (histone deacetylase 9)
- SRRM2 (serine/arginine repetitive matrix 2)
- MT2A (metallothionein 2A)
- FRMD4A (FERM domain containing 4A)
- AKAP9 (A-kinase anchoring protein 9)
- EEF2 (eukaryotic translation elongation factor 2)
- PPP1R15A (protein phosphatase 1 regulatory subunit 15A)
- SON (SON DNA and RNA binding protein)
- PALM2AKAP2 (PALM2 and AKAP2 fusion)
- MACF1 (microtubule actin crosslinking factor 1)
- MX1 (MX dynamin like GTPase 1)
- HSP90AA1 (heat shock protein 90 alpha family class A member 1)
- LYST (lysosomal trafficking regulator)
- FMNL2 (formin like 2)
- EGFR (epidermal growth factor receptor)
- TLE4 (TLE family member 4, transcriptional corepressor)
- TLN1 (talin 1)
- SMG1 (SMG1 nonsense mediated mRNA decay associated PI3K related kinase)
- ECPAS (Ecm29 proteasome adaptor and scaffold)
- RNASE12 (ribonuclease A family member 12 (inactive))
- TUT7 (terminal uridylyl transferase 7)
- DOCK5 (dedicator of cytokinesis 5)
- TIMP2 (TIMP metallopeptidase inhibitor 2)
- SHB (SH2 domain containing adaptor protein B)
- GOLGB1 (golgin B1)
- RPS17 (ribosomal protein S17)
- GPC5 (glypican 5)
- PLEC (plectin)
- USP47 (ubiquitin specific peptidase 47)
- SP100 (SP100 nuclear body protein)
- RPL3 (ribosomal protein L3)
- CHD1 (chromodomain helicase DNA binding protein 1)
- GFPT2 (glutamine--fructose-6-phosphate transaminase 2)
- CRIM1 (cysteine rich transmembrane BMP regulator 1)
- UBAP2 (ubiquitin associated protein 2)
- EXT1 (exostosin glycosyltransferase 1)
- FTL (ferritin light chain)
- EIF4G1 (eukaryotic translation initiation factor 4 gamma 1)
- AFF1 (ALF transcription elongation factor 1)
- BRD4 (bromodomain containing 4)
- ATF4 (activating transcription factor 4)
- MYOF (myoferlin)
- ESYT2 (extended synaptotagmin 2)
- MPRIP (myosin phosphatase Rho interacting protein)
- WNK1 (WNK lysine deficient protein kinase 1)
- ITPR1 (inositol 1,4,5-trisphosphate receptor type 1)
- RNASE1 (ribonuclease A family member 1, pancreatic)
- VPS13B (vacuolar protein sorting 13 homolog B)
- TMBIM6 (transmembrane BAX inhibitor motif containing 6)
- HDGF (heparin binding growth factor)
- ELOVL5 (ELOVL fatty acid elongase 5)
- SND1 (staphylococcal nuclease and tudor domain containing 1)
- COG6 (component of oligomeric golgi complex 6)
- NUP98 (nucleoporin 98 and 96 precursor)
- PCMTD1 (protein-L-isoaspartate (D-aspartate) O-methyltransferase domain containing 1)
- NPM1 (nucleophosmin 1)
- TGM2 (transglutaminase 2)
- YWHAG (tyrosine 3-monooxygenase/tryptophan 5-monooxygenase activation protein gamma)
- MCL1 (MCL1 apoptosis regulator, BCL2 family member)
- SEPTIN9 (septin 9)
- RPS19 (ribosomal protein S19)
- ATP2B4 (ATPase plasma membrane Ca2+ transporting 4)
- IQGAP1 (IQ motif containing GTPase activating protein 1)
- ZNF638 (zinc finger protein 638)
- CHMP5 (charged multivesicular body protein 5)
- FOSB (FosB proto-oncogene, AP-1 transcription factor subunit)
- MBNL1 (muscleblind like splicing regulator 1)
- MNT (MAX network transcriptional repressor)
- COL4A1 (collagen type IV alpha 1 chain)
- ABL2 (ABL proto-oncogene 2, non-receptor tyrosine kinase)

Decreased expression (100):
CXCL8 HSPA5 GAPDH ASPH VIM NAMPT P3H2 MDM2 CP RAI14 AKR1B1 TPT1 ARL6IP1 STK17A CAVIN1 ATP1B1 RAB1A ANKRD10 SDCBP GLIS3 ABCA1 TPM4 HSPB1 PTBP3 GLS2
PABPC1 ACSL4 GPC6 TFPI RIPK2 KPNB1 CCL2 NUFIP2 ANXA2 RHEB RPS24 GNAS TMEM263 SERPINE1 SOD2 RAD21 ARF1 COTL1 ACTG1 PTMA ADAM10 TGFBI MAP3K2 UBE2D2 POTEF
NR3C1 OSBPL3 IGFBP3 HLA-B G0S2 HIF1A ARFGEF2 PLEKHB2 CD70 RTN4 MAP1B SP3 PRRC1 EPS8 TMEM123 ANXA4 DENND2B TRAM1 FN1 CA12 UBC VCAM1 EML4 HNRNPK LOC112694756
NRP1 TNS3 UGCG GNAQ PXDN CAPZA1 FAT1 GDF15 VCL RHEX AKR1B10 CALU PTGR1 DPYSL3 TRIM56 SEMA4B CXCL3 YWHAE GLG1 RPLP0 NPEPPS VDAC1 RPL34 ARPC2 TPM1
